SOX17 OE HUMAN GSE10809 CREEDSID GENE 1272 UP
Homo sapiens, ChEA3 benchmark signatures

Content: genes that go up after a single transcription factor is knocked out, knocked down or overexpressed (GEO study)

Genes (257):
ANXA6, SLCO2A1, S100A14, GTF2IP1, LBH, LAMP1, ADM, DYNLL1, SLC2A3, CYP26A1, FST, SLC2A14, CTSV, CCKBR, ACTR3, NBPF9, GSTP1, LGALS1, CD63, GNG5, LIFR, ARPC2, RPS11, SEC31A, MGST2,
PFN1, TCEAL9, CFL1, ANXA3, GASK1B, EEF1A1P9, MAGED1, GLIPR2, TAX1BP3, HSPB1, CST4, TMSB4X, NPTN, RPS4Y1, CDC42EP3, MTCH1, OTX2, EPCAM, LAPTM4B, MRPL22, TMSB10, FSCN1, RPL28, FLRT3, SPARC,
TUBA1C, BNIP3, PDLIM1, ENC1, AGL, MYL7, S100A16, PRXL2A, TUBA1B, CLTRN, BAMBI, MXRA7, CTSL, MYADM, SLC3A2, S100A6, CAPN2, CCDC81, PGM1, LRRN1, APOC1, PRR13, MYL12A, ALDH1A3, ODC1,
RAB1A, UBA52, YTHDF1, ANXA5, ITGAV, SAT1, IFITM2, SLC7A5, HMOX1, CLIC1, MYOF, P4HB, RPS19, ACTC1, LINC00458, DSP, ACTA1, RPL19, VAMP8, MYL4, COL4A1, DUSP4, ARF4, EFNB2, RPSA,
TMEM150C, ENO1, GSTO1, EOMES, S100A10, JUP, PERP, IFITM3, RBMS1, SSR2, RAB15, CD81, ACTB, SERINC3, RNASEK, PTTG1IP, RBM24, KRT18, TPRG1L, COL4A2, ARPC3, TUBB4B, DIABLO, SDCBP, PALM2AKAP2,
CDH2, EPSTI1, IGFBP2, LIN28A, RNASE1, SSR4, PRDX1, GJA1, TBCA, APLP2, LINC00261, RTL8C, RAP1B, NUDT4, S100A13, CXCR4, MYL9, RHOBTB3, RPS18, S1PR3, SERPINH1, TSPAN13, CALB1, SPINT2, TPT1,
S100A11, RPS27, BMP2, YPEL5, HNRNPA1P10, DSTN, ANXA2P2, COX6A1, RHOC, SFRP1, MDK, ACTG1, DYNLT3, CD99, LAMB1, APOA1, DNAJC15, GATA6, RPL41, RPL9, EEF1A1, CAPNS1, PAPSS1, ERRFI1, COLEC12,
DHCR24, NPC2, ARL6IP1, HIGD1A, PSMA6, CSRP1, LRIG3, GNAS, CER1, NBPF11, CST2, MYL6, ISG15, SELENOS, RNF11, ZIC2, FTH1P5, CKB, LAPTM4A, EEF1G, ANXA2, CCNG1, RHPN2, FABP5, PODXL,
SELENOT, ALDH2, NCOA4, NPPB, PDHB, ATP5MK, IDH1, VIM, MXRA5, SLC7A7, LEFTY2, SERPINB9, EIF3I, NBPF15, MT-CO1, APOE, KRT19, PKM, FERMT2, ADD3, FOXQ1, TUBA1A, DAD1, ANKMY2, UBC,
PCTP, STC1, RPLP0, TMEM123, FN1, PPIB, IGFBP6, TNNC1, TAGLN, FTH1, HAS2, YWHAZ, PRODH, APOA2, IFITM1, CST1, CAP1, TAGLN2, NBPF14, LEFTY1, RGS5, NDUFAB1, KRT8, PTGR1, NQO1,
CCDC167, TUBB2A, UBL5, FZD5, IER5, SERPINE2, GATM
